# Specimens Exposed Ahr Agents GSE48843 4

Organism: Homo sapiens
Source: Enrichr library RNAseq Automatic GEO Signatures Human
Set type: genes differentially expressed between conditions of a GEO RNA-seq study

Up-regulated or higher (250):
PFDN1, NCOA3, CCNL1, UBLCP1, PPP1R15A, ZNF611, MARVELD3, PADI2, TIPARP, RSU1, CYP1A2, CSNK2A2, GPATCH2L, CDC42SE1, TRIP12, GMFB, EPC2, REDIC1, MMP1, DNASE1L3, DCTN4, THBS1, KCNG4, ARFGEF3, NFAT5,
GAN, CD226, RP5-1021I20.4, AMZ1, SOS1, TPRXL, AP3M1, CALHM1, SMG1P4, LZTS1, AAGAB, SLC3A1, THBD, PAFAH1B1, ACTBP11, PTPN14, KIR3DL2, B3GAT1, HBEGF, KRT79, LMBRD2, SEPTIN10, KCNAB2, PHB1P6, RPSAP12,
MAPK6, EXOC5, NCR2, LRRFIP2, GDF15, CTB-50L17.14, CYP1A1, VPS53, HNRNPA3P9, ABI3BP, HTR2B, TPO, RP11-79L9.2, LEO1, PHF20L1, FARP1, PRDX3P1, IGF2BP1, DMTF1, TACR2, IGF1, RP11-777B9.5, AKAP12, RPS6KA5, RP11-468E2.2,
BDP1, AL590235.1, CCNJL, ACTBP2, FASTKD5, RRM2B, ANKRD12, PKD1L2, SRP19, RARG, ST3GAL1P1, FUCA1, CYP1B1, TRAPPC6B, TNS4, NUCLEOLINP1, LIG4, MOBP, SLC17A7, LUZP6, ASB2, RALGAPA2, GPR68, RP11-603J24.7, GRIN2D,
ZNF398, ITIH5, SPP2, IL11, TRIM16L, PLCXD2, KLK10, RARRES2, ACADL, SPATA6L, RP11-1012A1.4, RPS2P45, PIGX, AL109923.1, KTN1, KCNE1, AKR1B15, SSH1, RP11-326A19.5, RP11-123K3.4, C6orf141, SERPINB2, NHSL1, RP11-134F2.8, RAB18,
MMP25, KCNH8, RP3-417G15.1, CNR2, CHST9, DDX18P1, YWHAZ, RPS20P14, RP3-382I10.7, RC3H2, BCOR, RNF144A, TPPP, CTC-281F24.3, CTA-246H3.11, MFN1, ACTG1P15, MYO16, RANP1, MTRF1L, RP11-730A19.5, TP53BP2, MTHFD2, ADGRE3, RP11-483G21.3,
PHOSPHO1, PDP1, RPL7P6, SMARCE1P6, ADK, GAD1, ASIC1, RPTOR, KIF19, IQANK1, F2RL3, STK17B, TMEM161B, ZNF655, PGBD5, RPL4P5, SSR3, MAPK8IP2, RP4-706A16.3, KLKP1, TAS2R20, STK24, FAT3, GREB1L, RPLP0P2,
TMPRSS11B, RP11-61N20.3, MMP14, SLC22A11, KIF3B, BTBD6P1, FGF6, EIF4EP2, RASA2, TMSB4XP6, RNF223, MTRNR2L4, KIR2DL4, NPTX1, USP4, ZNF230, TCEA1P4, INSIG1, PPP6C, RP5-864K19.6, RP11-378J18.10, LHFPL6, FEZ2, TMEM151B, LPXN,
H2AC13, RPSAP18, SUDS3P1, RP11-168J18.6, CALM2P2, KCNN3, RP11-745O10.4, GPR15, RPL21P119, ACTBP1, UBR1, KCNN2, NQO1, GOLGA4, OR7E94P, BTBD18, EDC3, CLEC17A, FBXO28, ADGRD2, PMS2P6, FTH1P5, HIPK2, ZNF789, IQGAP2,
RP11-65B7.2, NOS2P3, AC006116.27, RAB2B, ARHGDIG, ENPP6, RP11-397J20.1, ZMIZ1, SLCO1A2, HCFC2, ST8SIA1, MGAM2, LACC1, AHRR, KLC2, TOR1AIP2, SCN2B, CPAMD8, PSMC1P1, NSMF, SOWAHC, RBM3, ADAMTS7, GPR183, AGO2

Down-regulated or lower (249):
CHST12, AC025335.1, IFFO1, LY6E, MINAR2, AMPD2, RPL9P29, PPM1N, RP5-994D16.12, LRTM1, RAPGEF3, DHX58, FAR2, OXLD1, IGHV4-59, PCIF1, ERF, PARVG, MAP2K6, STAT5A, GAMT, TTYH2, AC008686.1, STAMBPL1, CRIPTO3,
AVPI1, CAMK2G, MYO18A, PCED1A, AC073415.2, ABHD14A-ACY1, CELF4, EIF4EBP1, RP11-242D8.3, GALK1, TFAP4, PAQR7, FASN, SPATA25, AC002398.9, NTHL1, CX3CR1, DALRD3, CASP16P, GSDMD, HEXA, TMEM160, MEGF6, MAPKAPK3, MPP1,
LIN7B, GCM1, BST1, CABIN1, FDFT1, RPL12P16, BRD3, SEMA4D, THNSL1, CD163, ERG, EXOSC5, LGALS9, CPEB1, PELI3, NIPAL3, RP11-512M8.5, MCRIP2P1, NAGPA, LPIN3, RP11-20I23.3, SCAND1, MLKL, DERL3, HAVCR2,
NDUFC2-KCTD14, RIPOR2, RP11-266I3.1, GSTM4, AL513122.1, MYC, CASTOR1, EHMT2, FAM78A, BTN3A1, IFI6, EPHA1, JMJD7, AC127070.1, RPS6KA4, JMJD7-PLA2G4B, ZIK1P1, KCNJ3, HSPB9, SCARB1, UQCC2, VILL, PLD4, CCN3, TMEM250,
UCP2, SPINT2, CD300LG, INKA1, TAPBPL, FXYD3, POF1B, ZBTB8A, WDFY2, RP11-383G6.4, VNN1, RP11-343C2.9, MIA, VNN2, IRF2BP1, BCR, PPT1, SDR39U1, CCDC28B, TMEM229B, PLTP, HESX1, PYCARD, ZC4H2, LKAAEAR1,
LAMTOR4, LFNG, EHMT1, RALGDS, CTD-2313N18.7, CRYZP1, ARF3, CHST5, NOVA1, KIAA2013, GSDMA, IFT140, C1QTNF3-AMACR, SMARCB1, GSTK1, NME4, ERGIC1, ARMC6, HGH1, CTBP1, PWWP2B, DGCR6, NEURL2, BCL2, H2BC19P,
RNF150, SEPTIN6, THRA, ZBED11, RP11-795F19.5, KRT8P41, TEKT2, ANK3, CBX8, PYURF, TECR, SPINK2, MTHFD2P1, EFNA3, COL18A1, ZNF462, TRIM14, GLRA2, RP11-804M7.1, AIF1, MRPS26, SERPING1, HLA-DMA, IARS2P1, NRARP,
ADSS1, NOD2, NCAM1, CDK18, STIMATE, GRM7, NCOR2, SV2A, XBP1, STX10, SPPL2B, CNPY3, FYB1, ACSF2, RAVER2, NRROS, GAA, ADISSP, GJA9, C9orf43, DGCR6L, CARMIL3, SIRT4, CBFA2T3, FCRL2,
TCEA2, MAGEH1, RP3-454G6.2, HHAT, ARHGAP17, MX2, QPCTL, DGKZ, FGFBP3, PRMT7, INTS10, AMER1, DNAH3, PTK2B, EFR3B, CD84, SLC19A1, SCAP, DEXI, AKIP1, PAFAH1B3, TBC1D2B, CLIP2, FRMD4B, STK11,
PPARGC1B, IMPDH1, TNFSF13, BCKDHA, FGF8, HRH2, OAF, UBA7, ATP8A1, ZNF710, ADAM21, ZFP64, ANKS1B, IFIT1, KAT2A, TMT1B, NREP, ALDH16A1, RP11-480I12.9, BORCS6, BTBD2, PATZ1, CCDC169-SOHLH2, GTPBP3

Study: GSE48843
